# SS18

Organism: Homo sapiens
Source: Harmonizome dataset CM4AI KOLF21J CRISPRi Gene Perturbation Atlas
Set type: gene perturbation
Association: gene-gene perturbation associations by differential expression of gene A following perturbation of gene B
Measurement: gene expression by RNA-seq

synovial sarcoma translocation, chromosome 18.  (NCBI Entrez Gene Database, 6760)

Increased expression (357):
LURAP1L, OR10A3, PERM1, CCL5, FFAR4, SLC22A13, PLCH2, C6orf58, TYRP1, TUBB8, RSPO2, MUSK, ADAD2, ALPK2, FBLN7, SLC39A5, DRICH1, TM4SF20, TOMM20L, CD93, PLEK, ASB15, SLC46A2, PLIN1, SLC16A11,
CAMP, NXPH3, EPS8L3, AKR1C2, GLUD2, PRSS41, EPPIN, HES4, PNMA5, RGL4, CA4, SPAG8, EPHB3, ERAP2, TPRX1, SCIN, TWIST1, EBI3, FXYD3, ZC2HC1B, PSD2, MNX1, ASCL3, LPA, LPO,
NKPD1, GYS2, MYO1G, TRPC5OS, GADL1, ABCG5, GUCY2F, C3orf22, CACNG1, UBA7, RGPD3, CPB1, S100A2, SPINK14, GNRHR, CRYGA, PRG4, IL2RA, VSX1, SHISA3, INHBC, SAXO3, ADGRG3, WDR64, PROZ,
ASB9, RAB36, LY6H, KCND3, SPATC1, FAM228A, HTR3B, GATA2, CLEC6A, SYT15, LTF, ROPN1, OTOF, ELFN2, ALPG, SPMAP1, FAM90A12, SPMIP1, FAM240C, KIF1C-AS1, C8orf90, LOC124903233, LOC124903372, MUCL3, CATSPERZ,
ERFE, PCARE, FLACC1, PLPP4, TENT5C, FMR1NB, OOSP1, TUBA3D, PCDHB13, PRB4, CD300LG, DNMT3L, LBHD1, FPR3, TBX20, USH1G, SYCP2, NRN1, SRL, SIX6, TMPRSS11B, ENPP6, CLDN9, PANX3, NXPE1,
VCX3A, PGLYRP1, CDSN, LSP1, C6orf118, PRR18, KLRF1, GDF10, ADGRG1, TLR3, NHLRC1, CCDC92, TMEM235, ULBP2, OR51B5, CFAP74, FOSB, LY96, EBF2, KCNK4, KRTAP5-10, ABCG8, APOBEC2, SPEF2, RBMXL3,
ZNF703, EPHA10, NACA2, FGR, RIPPLY2, OTOP1, MAGEB17, TP63, NTN5, B4GALNT1, ERMN, B4GALNT2, PDCD1LG2, ZNF541, SMIM22, FSHR, ANKS4B, APBB1IP, NOX3, PCDHGA7, ODF1, KLF1, KCTD21, MAB21L2, ARG1,
SLC6A12, CD5L, PTGIR, S100Z, AQP7, CYSLTR2, THBD, OR56A3, CNGB3, GRIN3B, SEC14L3, CDC20B, P2RY13, HCLS1, TNN, FBP2, NOBOX, DEFB134, SLC28A1, LMX1B, CD8A, GBX2, CETP, TMEM86A, ADAM11,
CASQ1, RHAG, POU4F1, ABLIM3, LRRC38, PPP1R27, LRRC26, GOLGA8H, MST1R, TEX36, SRD5A2, GJC2, SMPD3, TTC22, WNT2, HTR4, WNT4, RBBP8NL, MYLK2, UBXN10, SHOX, MYH7B, SLITRK6, CARD9, FADS6,
SEL1L2, CD177, DDX4, IFI35, SLC38A3, CSF1R, BCAS1, HHIPL2, CHRM1, PGR, IER5L, PSORS1C1, NOVA2, EOLA1, WDR5, KRABD4, CHD1L, PINLYP, AMY2B, PDZD8, ZDHHC22, DDX27, RND1, AP5S1, CSTL1,
VRK2, GNA15, ARAP2, HPCAL4, H2BC7, GUCY2D, ANGPTL4, ALDH8A1, HIGD1B, SMIM18, NATD1, IGFBP7, B3GAT2, TPST2, DYNC2H1, CTCF, GALNT8, PCCA, RIC8B, NECTIN1, SLC26A5, AHCTF1, CNOT6L, TIAM1, SRCAP,
SLC5A10, RER1, GAS7, FAM162A, FGFR1, MAP3K21, PCDHGC3, IQSEC2, DOCK3, ATP1A4, SFTPD, ANGEL2, FBLN2, GALNS, CACNG8, NPLOC4, ZCCHC2, ERCC6L2, CLDN34, FBXO40, SLC1A3, IGFL4, EBLN2, PNPLA1, TMEM134,
PSMD5, ARHGEF1, NAT16, C19orf12, MICU1, SPR, DPYSL5, ZCCHC9, PLAA, MAPDA, TCF19, STK32C, CCDC174, UBE4B, PBRM1, CCDC102A, P3H1, ITM2B, RASAL1, PFDN6, CMTR1, GULP1, PAXBP1, EHBP1, ARL5A,
PHACTR2, AOPEP, MT1H, FEM1A, ENOX1, BAG2, ARHGAP22, SRSF1, PTMS, MEPCE, PTPN4, FOXRED1, INSYN1, C5, PGM2, EPHA3, AKR1A1, NUP54, FGF1, FRMD8, NUP85, FIS1, POLA1, FBXW2, H2AC11,
BST2, SMYD5, ELF3, ABCC1, LAD1, C1orf94, UAP1

Decreased expression (138):
- CYP7B1 (cytochrome P450 family 7 subfamily B member 1)
- FAM209B (family with sequence similarity 209 member B)
- CALHM2 (calcium homeostasis modulator family member 2)
- TMEM61 (transmembrane protein 61)
- TBX22 (T-box transcription factor 22)
- RHCE (Rh blood group CcEe antigens)
- MROH6 (maestro heat like repeat family member 6)
- RPS21-DT (RPS21 divergent transcript)
- CCDC158 (coiled-coil domain containing 158)
- PEX12 (peroxisomal biogenesis factor 12)
- TSPAN32 (tetraspanin 32)
- GPNMB (glycoprotein nmb)
- ZNF396 (zinc finger protein 396)
- PTGDS (prostaglandin D2 synthase)
- GREM2 (gremlin 2, DAN family BMP antagonist)
- ACKR3 (atypical chemokine receptor 3)
- TRPM5 (transient receptor potential cation channel subfamily M member 5)
- DISP2 (dispatched RND transporter family member 2)
- UPP2 (uridine phosphorylase 2)
- MYBPHL (myosin binding protein H like)
- CDH17 (cadherin 17)
- C2orf80 (chromosome 2 open reading frame 80)
- EPX (eosinophil peroxidase)
- ZSCAN22 (zinc finger and SCAN domain containing 22)
- ZNF492 (zinc finger protein 492)
- GRHL3 (grainyhead like transcription factor 3)
- ALK (ALK receptor tyrosine kinase)
- SPTB (spectrin beta, erythrocytic)
- MYBPC1 (myosin binding protein C1)
- OR2F1 (olfactory receptor family 2 subfamily F member 1)
- PRPH2 (peripherin 2)
- PDE9A (phosphodiesterase 9A)
- LSM8 (LSM8 homolog, U6 small nuclear RNA associated)
- HEMK1 (HemK methyltransferase 1, mitochondrial release factors N(5)-glutamine)
- H4C6 (H4 clustered histone 6)
- IFIH1 (interferon induced with helicase C domain 1)
- ARHGEF39 (Rho guanine nucleotide exchange factor 39)
- ACTN1 (actinin alpha 1)
- F8 (coagulation factor VIII)
- PLEKHA7 (pleckstrin homology domain containing A7)
- ARHGAP42 (Rho GTPase activating protein 42)
- CNBD2 (cyclic nucleotide binding domain containing 2)
- IPCEF1 (interaction protein for cytohesin exchange factors 1)
- RPL36AL (ribosomal protein L36a like)
- ACAD8 (acyl-CoA dehydrogenase family member 8)
- DMAC2 (distal membrane arm assembly component 2)
- DLGAP5 (DLG associated protein 5)
- STARD8 (StAR related lipid transfer domain containing 8)
- P3H3 (prolyl 3-hydroxylase 3)
- CYRIA (CYFIP related Rac1 interactor A)
- RNF207 (ring finger protein 207)
- HOOK1 (hook microtubule tethering protein 1)
- THBS4 (thrombospondin 4)
- PPM1L (protein phosphatase, Mg2+/Mn2+ dependent 1L)
- MFAP3 (microfibril associated protein 3)
- SEC14L5 (SEC14 like lipid binding 5)
- EGFR (epidermal growth factor receptor)
- SLC4A3 (solute carrier family 4 member 3)
- HDAC10 (histone deacetylase 10)
- KCNJ3 (potassium inwardly rectifying channel subfamily J member 3)
- UBXN2A (UBX domain protein 2A)
- STEEP1 (STING1 ER exit protein 1)
- SMIM10 (small integral membrane protein 10)
- ARID2 (AT-rich interaction domain 2)
- IWS1 (interacts with SUPT6H, CTD assembly factor 1)
- TMEM192 (transmembrane protein 192)
- TMEM223 (transmembrane protein 223)
- LCK (LCK proto-oncogene, Src family tyrosine kinase)
- SORL1 (sortilin related receptor 1)
- RILP (Rab interacting lysosomal protein)
- SENP2 (SUMO specific peptidase 2)
- PLEKHD1 (pleckstrin homology and coiled-coil domain containing D1)
- LMOD1 (leiomodin 1)
- CDC42EP5 (CDC42 effector protein 5)
- CTSZ (cathepsin Z)
- FBXO5 (F-box protein 5)
- DAB2IP (DAB2 interacting protein)
- METTL15 (methyltransferase 15, mitochondrial 12S rRNA N4-cytidine)
- SH3GLB1 (SH3 domain containing GRB2 like, endophilin B1)
- NRAS (NRAS proto-oncogene, GTPase)
- TNFRSF10A (TNF receptor superfamily member 10a)
- GNAI1 (G protein subunit alpha i1)
- SIDT2 (SID1 transmembrane family member 2)
- DSEL (dermatan sulfate epimerase like)
- CADM1 (cell adhesion molecule 1)
- PIP4P1 (phosphatidylinositol-4,5-bisphosphate 4-phosphatase 1)
- ENTREP2 (endosomal transmembrane epsin interactor 2)
- DDHD2 (DDHD domain containing 2)
- UTP25 (UTP25 small subunit processome component)
- ZNF665 (zinc finger protein 665)
- KLHDC4 (kelch domain containing 4)
- LRFN4 (leucine rich repeat and fibronectin type III domain containing 4)
- RFLNB (refilin B)
- RAB25 (RAB25, member RAS oncogene family)
- TECPR2 (tectonin beta-propeller repeat containing 2)
- TEDC2 (tubulin epsilon and delta complex 2)
- TMEM187 (transmembrane protein 187)
- SMARCAD1 (SNF2 related chromatin remodeling ATPase with DExD box 1)
- ZNF823 (zinc finger protein 823)
- CRK (CRK proto-oncogene, adaptor protein)
- STEAP1 (STEAP family member 1)
- PDIA3 (protein disulfide isomerase family A member 3)
- ALAD (aminolevulinate dehydratase)
- B4GALT2 (beta-1,4-galactosyltransferase 2)
- UBE2C (ubiquitin conjugating enzyme E2 C)
- BICRAL (BICRA like chromatin remodeling complex associated protein)
- SEC22A (SEC22 homolog A, vesicle trafficking protein)
- RIPPLY3 (ripply transcriptional repressor 3)
- DDX60L (DExD/H-box 60 like)
- FEM1C (fem-1 homolog C)
- PPP2R5C (protein phosphatase 2 regulatory subunit B'gamma)
- SCFD2 (sec1 family domain containing 2)
- TACR1 (tachykinin receptor 1)
- EGFL8 (EGF like domain multiple 8)
- ZNF546 (zinc finger protein 546)
- TLN1 (talin 1)
- LIPG (lipase G, endothelial type)
- UBE2S (ubiquitin conjugating enzyme E2 S)
- PRKCQ (protein kinase C theta)
- CTTN (cortactin)
- EXOC3 (exocyst complex component 3)
- PPP1R37 (protein phosphatase 1 regulatory subunit 37)
- MFSD1 (major facilitator superfamily domain containing 1)
- GNPTAB (N-acetylglucosamine-1-phosphate transferase subunits alpha and beta)
- CAPG (capping actin protein, gelsolin like)
- DFFA (DNA fragmentation factor subunit alpha)
- VEGFB (vascular endothelial growth factor B)
- TAOK3 (TAO kinase 3)
- SPIN1 (spindlin 1)
- SMS (spermine synthase)
- GADD45G (growth arrest and DNA damage inducible gamma)
- WHAMM (WASP homolog associated with actin, golgi membranes and microtubules)
- SLCO6A1 (solute carrier organic anion transporter family member 6A1)
- GMNN (geminin DNA replication inhibitor)
- ZZEF1 (zinc finger ZZ-type and EF-hand domain containing 1)
- PALM (paralemmin)
- ZNF454 (zinc finger protein 454)
- GARIN5A (golgi associated RAB2 interactor 5A)
